Set: Genes Up-Regulated In Genes Changed In Vehicle Treated Vs Untreated Friedreich Ataxia Carrier Blood Cells GSE30933
Species: Mus musculus
Database: Enrichr library HDSigDB Mouse 2021
Study: GSE30933
Set type: gene signatures collected for Huntington's disease research
Resource: https://www.hdinhd.org/

Genes (12):
Rab24, Ascl4, Tpte, Nadsyn1, Cplx3, Saxo5, Rnf123, Kmt5c, Tmem175, Lztr1, Rprml, Dnajb2
